Organism: Homo sapiens
Source: Harmonizome dataset LINCS L1000 CMAP Chemical Perturbation Consensus Signatures
Set type: small molecule perturbation
Association: gene-small molecule associations by differential expression of gene following small molecule perturbation
Measurement: gene expression by L1000 assay

Increased expression (226):
NUP133, API5, PMAIP1, LOXL1, EHF, WASHC5, GNB5, DEPTOR, EREG, PCMT1, ZDHHC13, PLSCR1, BECN1, BRD7, C11orf58, LTBP1, MXD1, CALB1, VTCN1, MYB, SAMD9, KLK8, CCNO, MUC16, MTFR1,
MTDH, CEACAM1, CYP2E1, ZNF337, RPP38, CSNK2A2, BSPRY, SMARCA5, NDUFV2, ENTPD3, OSBPL11, ILF2, EEF1A1, HSD17B1, KIF25, RPS6KA5, CAND1, IKBKB, MYCBP2, NT5E, GCLC, ERMP1, CHRNA2, BTG3, SUCLA2,
FAT2, FRMD4B, RASL12, LARP7, WIPF2, GPSM2, BLMH, SPDEF, UPK1B, RPS3A, HPS5, LRRC8D, NOTCH4, GTF3C5, SMARCD3, SPEF1, IPO7, CA12, PTGIS, METAP1, PSMA1, DNAAF11, FGF7, BCL11A, DNAAF1,
IFI16, URI1, UBXN4, SEC24B, FHOD3, PSMC6, SPON1, S100A2, CNOT6, SIM2, TULP4, RNF139, TRANK1, TRIM22, CORT, INPP5D, USP9Y, STK17B, DNAH7, COL10A1, LIMK2, KDM5D, EPS8L2, MAPK9, COPS8,
UTY, DLGAP1, WT1, QRSL1, APOBEC3G, IFNB1, LRRC40, CCS, SMARCA4, TMEM40, VAV3, ZNF629, CCT6A, KRT23, AKAP11, RPS7, PAK6, SQOR, ADNP, KPNA3, DCUN1D2, WNT5B, SMC4, NIT1, GAS1,
KATNBL1, HGD, PLXNB1, SLPI, ENPP1, TRIM5, CNTFR, NIPSNAP1, DRC11, VSNL1, ACTL6B, IL10RB, APH1B, CYP4F3, FNBP4, LRRC42, ZNF451, TJP3, CCR5, NUDT2, JUN, ZNF415, CDC16, ERBB4, SLC38A2,
CDK8, TCEAL4, NIPAL3, FBXL5, DHRS9, ARHGEF10L, SYPL1, ZIM2, ZNF185, RARS1, STX7, CUL4B, MFF, AASDHPPT, SCGB2A1, ZNHIT3, CRYZL1, ILK, LMTK2, PKLR, THBS2, PGM1, NDP, PIK3R5, MXD3,
SYNDIG1, PTBP3, TMPRSS4, REC8, RRM1, CHIT1, FTH1, HSPB7, CPT1A, HOXB2, FGGY, TARDBP, SUGP2, CUL4A, NOTCH1, NXF3, DRD1, KHDRBS1, TCEA1, TSPO2, ASF1B, MME, POP4, KRCC1, RBMX,
EIF1AY, PSMA2, AK4, TYW2, RABGGTA, FRY, ASRGL1, LNPEP, NPTN, GPR6, RAPGEF3, CFAP69, SLC35E2B, STAU2, MS4A5, SYT13, UVRAG, TDO2, IQSEC3, KIAA0319, ANXA4, IGLL1, BARX2, PRND, STIMATE,
UBE4A

Decreased expression (218):
ICAM1, MTMR12, PRKCA, GLP2R, SAMD4A, CHML, HMGN5, ARF3, EDNRB, EMP2, MYRIP, BMP2, U2AF2, NME3, ZNF197, STX2, CHFR, GALR1, TNIP2, ISCU, ANKRD28, HOXA7, PAX6, PIH1D1, TXLNG,
KRT38, ASB9, ABHD17A, LCK, DENND2A, FAM110D, LAMA3, COX6A1, CLDN6, ARHGEF40, AASS, RTL8C, NUDT7, CRY1, MYCT1, RORB, GPC3, CLEC3B, C1orf21, ACSS3, EFHD2, FBLN5, SLCO1C1, CRYBB1, FLVCR2,
CHST7, GOSR2, SLC39A1, CBLL1, RAB35, TRADD, ZNF484, THSD7A, CLEC1A, FSTL1, SFXN3, PRPS1, CRIP1, UTP20, SULT1E1, GNG11, SLC28A2, TRMT2B, PRDM14, CDKL5, PDE6C, GDNF, NCK2, AGRP, EIF4A1,
SPX, NOC3L, CNGA3, GAK, NES, PAGE1, LRAT, ZRSR2, FSTL4, ZFP69B, MYEF2, AHCYL2, MAP3K13, DCC, TSPAN7, NPVF, SMIM2, LITAF, RENBP, NAGPA, RPL23AP7, ATP5MC2, SAP30L, RET, LAMC3,
HCRTR1, ACTMAP, NPTX1, ERVMER34-1, MPG, B3GALT1, CCDC82, NIN, SUSD5, RFTN1, SSUH2, EDIL3, ACACB, DNAJC28, FICD, LYPLA2, KCNMB4, ACADS, SLC5A1, WRN, RNPS1, GDAP1, RPL23AP32, DPM2, NUBP2,
MTRF1L, SCARB2, TPD52L2, GPC4, PPM1E, IL6ST, SLC25A1, KIAA0408, PBXIP1, CEP112, CXCR4, RPL13P5, HSPA1A, HIF1A, TTI1, GPR176, HK1, SULT1C2, PPARGC1A, TRHDE, ALG3, ECI1, SYNJ2BP, HOMER2, KSR1,
TEX14, PIK3IP1, TIPIN, OAZ1, KARS1, ICAM2, PIGG, BACE2, NPTX2, DHFRP3, HCRT, ARL2, MARCKSL1, CD3E, ZBED4, XPNPEP3, BCL3, IFNA2, USP7, ECHDC2, CCL23, TNMD, ENSA, TRPC5, OLFML2A,
SEZ6L, SCO2, TIMP4, PDE12, BPY2, SRRD, TAS2R10, WDTC1, IER2, TRPV5, KLRB1, MAP4K4, CD34, COL4A2, ZMIZ1, ADRA2A, SPRYD7, IL11, CTSA, LIN28A, KCNK12, DCAF16, INPP5K, GAP43, BCOR,
SLC75A1, CLSTN2, ZKSCAN8, METTL16, IL17RC, STAG2, TBC1D30, PACSIN2, SCAF4, MCUR1, HNF4G, PPP1R11, CHKA, DNMBP, TMEM184B, HTN1, ODAM, LPAR4

Set: BRD-K43336921
